NOL3
Homo sapiens, Harmonizome dataset LINCS L1000 CMAP CRISPR Knockout Consensus Signatures

nucleolar protein 3 (apoptosis repressor with CARD domain). This gene encodes an anti-apoptotic protein that has been shown to down-regulate the enzyme activities of caspase 2, caspase 8 and tumor protein p53. Multiple transcript variants encoding different isoforms have been found for this gene. [provided by RefSeq, Jun 2010] (NCBI Entrez Gene Database, 8996)

Link: https://ncbi.nlm.nih.gov/gene/8996
Set type: gene perturbation
Association: gene-gene associations by differential expression of gene A following perturbation of gene B
Measurement: gene expression by L1000 assay

Increased expression (250):
RNF167, MAF, FGF13, TSPAN8, LAMP3, IRS2, TCIM, OLFM4, PTCH1, CEACAM6, COL14A1, CEACAM5, IFI44L, ATP8A1, LGALS3BP, AOC1, ID4, MYH11, SORBS1, EGR2, VWF, AQP1, NEBL, LSM5, HSPB8,
NR2F2, TGM2, CXCL14, EPHB2, HSPA1A, TUBB2B, GPM6B, SFRP1, CH25H, SLC39A8, DNAJA3, MMP7, TBX3, SYBU, ZEB2, FOSB, QPRT, EGR3, DACH1, TAC1, ADGRG2, PLAT, S100P, TARP, PLCB4,
LEFTY1, CHGB, CADM1, SERPINA1, BEX1, IGF1, IFI27, PMEPA1, EFNB2, ABCA8, TLE4, CTSC, ITIH5, GRIA2, NEDD9, PRDX2, MATN2, ATP1A2, PTGDS, GALNT12, SOBP, FAXDC2, APOLD1, SLC12A2, ADO,
MEIS1, TMEM255A, PRUNE2, LCP1, ITPRID2, MGP, TLE1, TCTA, RAPGEF2, DST, EIF1AY, EPB41L3, CDH17, KCNJ2, IFI6, LAMA3, TFF3, NAV2, RGS5, LAMC2, C7, NLGN4X, IGFBP5, LRIG1, CLU,
GPC4, HSPA8, TOX3, SMARCA2, ALDH1A2, PDZRN3, MGLL, CD93, ATP10B, ADGRE5, RGS1, ITGA6, RPS4Y1, DPYSL3, SYNM, NES, SLC26A3, PIP4K2A, DIXDC1, FAM171A1, MX1, CXCL2, CNOT4, ALCAM, LMO2,
TENT5A, RRAGD, ERAP2, AMACR, CNTN1, DMD, DNAJC12, RNASET2, DEFB1, HERC5, REEP1, ARID5B, MCAM, TPP1, WDTC1, PCSK5, SFTPA2, ASAP1, ACKR1, TGFBI, STOM, ENDOD1, AQP3, PTPRN2, NR2F1,
CHRDL1, FNBP1, BHLHE40, HSPH1, KANK2, FEZ2, SYT1, EGR1, RASA4, NEFH, MSN, KLF5, MEN1, PTGER2, DAXX, VCL, GNAL, TBC1D4, DAAM1, TPBG, MID1, NDNF, FEZ1, ITM2A, PABPC4,
PLEK, GABARAPL1, PDZRN4, IL13RA2, TNFAIP3, PALMD, ITGA7, KAT6B, GREB1, JARID2, MAB21L2, LAMP1, COL21A1, TNC, LGR5, PTGER4, LIMCH1, FCGBP, WARS1, NBR1, EDNRB, CPM, SSBP2, SORD, MBD1,
HNRNPU, MSX1, AGR2, CDH2, DDX42, ELAPOR1, GPM6A, ACE2, NPY, SPTLC2, AUTS2, ATP9A, ERBB2, ITPKB, MAP4K4, MET, LHFPL6, ATF3, UBR4, TCF7, MKNK2, MAN1C1, LAMP5, TFPI2, DYNLL1,
CCL22, MAFB, ADAR, IGF1R, FLRT3, GPR137B, NR4A1, NID1, L1TD1, ABHD4, SIDT2, TSPAN13, RET, SETBP1, BAZ2B, SMARCC1, CDC42EP3, ADAT1, C1orf115, SPARCL1, VEGFD, RELN, GPRC5B, MACF1, DKK3

Decreased expression (250):
S100A4, VTCN1, LOX, SH3TC1, S100A8, IKZF1, AMDHD2, CD9, SERPINF1, KRT19, LRRC15, SYNE3, HEBP2, SLC38A1, IGFBP1, CIAO3, POSTN, KRT15, COL11A1, PERP, CSTA, COL10A1, METRN, COMMD8, SDC2,
TMEM126B, ITGAE, BSG, TXNDC9, CALB2, RGS10, NNMT, FST, KRT5, KRAS, MAD2L1, TMEM158, MZB1, EVI2A, CD52, MRPS12, TCL1A, HS2ST1, CHAC1, PON3, ITGB3BP, S100A9, CCNE2, CGRRF1, CRIP1,
MNAT1, PEG10, LRRC40, CXCL9, MBOAT7, GTPBP8, TNNT1, NUSAP1, SLC6A8, HACD3, GTF2A2, S100A2, NOX4, KRT7, SERPINB3, DSE, WDR41, RBM3, TRIM13, KRT14, CD55, CD79B, LTB, MMP2, HRAS,
GNLY, CRIP2, THBS2, EPS8L2, WTAP, RXRA, SHMT2, PXDN, TK1, SCN3A, ACAT2, ASPN, FASN, AURKB, KRT8, HOXB2, CLEC2B, HSPA13, SDC1, SPTSSA, PCLAF, NQO2, TMPRSS4, CEL, F12,
LGALS2, CSRP3, DCK, RSL24D1, COMP, SNAI2, YBX3, CRABP2, CILP, SELENOT, PDCD10, EXT1, BAX, ASGR2, IFNAR1, PLA2G4A, GCHFR, POLR2D, DSP, PFN2, TBC1D9, GMFB, RNH1, CCR2, FAM3C,
AP3S1, ALG6, CCNC, S100A7, OIP5, ABCD3, RPA3, KRT23, SULF1, MRPL13, AHSG, GNG10, TIMM22, TRIB3, CDK2AP1, F2RL1, SHB, HMGN4, RAD51AP1, TMEM243, FGL2, CD2, ALB, FASTKD3, LTF,
KDELR3, CTSK, SMURF2, INHBA, PRDX3, KRT13, NRGN, DEF8, EMP3, SUSD4, TMEM14A, TCEAL9, DPYD, COPE, CEBPG, IL32, SCN2A, APOB, ADM, UAP1, DYNLT1, ATXN10, TIPRL, POLB, NXN,
RAC3, AGPAT2, PSRC1, STEAP1, TMEM135, CLDN4, RBX1, MYB, CREB1, TSPAN6, MICAL2, RRAS2, APOH, USP3, SLC27A5, GOT1, ECI1, HIRA, THAP12, SPINT2, TM4SF4, CA12, DLGAP5, PITX1, PLEKHF2,
SREBF1, ELK3, SIVA1, SUPV3L1, RIDA, RAG1, NDUFS4, BUB1B, ATF1, SLC38A6, CASP8, RPS5, PSMA3, BPIFA1, ZNF395, TNFSF4, PMM2, NDUFB6, BET1, LIMD2, LY96, FABP6, FZD6, PPBP, MMP11,
GNAI3, ARPP19, MAPK6, MGAT2, PIH1D1, TIMP3, UBE2M, KRT16, POLR2I, THOC6, STX7, VNN1, EMP1, TLE5, ANXA6, SDHAF3, RNF115, TFAM, TIMM9, SFN, TRAPPC3, POU2AF1, LST1, GNB1L, PAX5
